Gene set: MAGED2
Species: Homo sapiens
Database: Harmonizome dataset CM4AI KOLF21J CRISPRi Gene Perturbation Atlas
Description: melanoma antigen family D2. This gene is a member of the MAGED gene family. The MAGED genes are clustered on chromosome Xp11. This gene is located in Xp11.2, a hot spot for X-linked mental retardation (XLMR). This gene may also be involved in several types of cancer, including breast cancer and melanoma. Alternative splicing results in multiple transcript variants. [provided by RefSeq, Aug 2013] (NCBI Entrez Gene Database, 10916)
Set type: gene perturbation
Association: gene-gene perturbation associations by differential expression of gene A following perturbation of gene B
Measurement: gene expression by RNA-seq

Increased expression (221):
HGD, AMN, PXT1, ADAT3, FADS6, TPPP, IL5, CATSPER3, COX7A1, ANKRD34A, SLC6A2, TLX2, FBXL8, FNDC9, SPINK6, BTLA, PCDH8, SPI1, KASH5, MYLK2, CCDC9B, RTL9, PHOX2A, TMEM215, TTLL11,
NPR3, SLC39A5, EN1, SIGLEC9, PRG2, NPC1L1, FOLR3, LILRB3, IRX5, ZNF662, OLIG2, DMRTC1B, BIRC3, AVPR2, ETV2, HMX3, GAD2, PTK6, HBM, KRTAP5-7, WNT8B, FGF6, TWIST1, SOWAHB, EDDM3A,
IL23R, PRDM13, TRPV5, HEPACAM2, C6orf58, PAX8, COXFA4L2, GRAP, SRPK3, TBC1D3B, C20orf202, TAF9B, SRGN, CLDN16, MCHR1, DEFB108B, ALPG, LY6L, POU2AF2, H3C14, H4C14, ADAMTSL4-AS2, EXOC1L, SAMD9L, LTF,
SAA1, CRISP1, TNFSF15, RIMBP3, INSM2, FYB1, CD14, KNG1, SLC26A1, OR52H1, CEMP1, TAS2R5, LOC390937, NXPE1, MSX2, TBX3, OR2L2, MYOC, DRC5, AGXT2, ADORA3, ZC3H12D, GAB4, LRRC46, LRCOL1,
PLA2G12B, DMRT2, HCAR1, SI, DHRS7C, SYNGR4, CTSW, NTSR2, AQP7, ARL13A, BCO1, DRD2, C22orf42, ENTPD8, CYP26B1, PATE4, POU2AF1, TRIM50, MAB21L3, KLK3, CALHM1, PTPN20, SLCO2B1, PGR, RGS8,
LY6G6D, KCNJ16, RAB6C, CLCA2, AQP1, HKDC1, SULT1C3, FCER1A, CD84, TUBAL3, PCDHAC2, KCNA5, IL33, MSMP, POU4F1, CSF1R, FGF16, FUT3, NKX6-2, GSDMC, MT1A, MYOZ2, TTC36, ZNF429, PDZK1,
MAPK13, RPL35, MRPL15, EFEMP2, S100Z, PRKAR1A, EIF5A, DUSP12, DGCR8, LAPTM4A, RAB2B, MRPL14, SUMF2, SLC20A2, STARD10, CROCC, HHEX, GP1BA, TGM1, LRRTM2, CD248, RNF167, ADAMTSL1, ATP6V0E2, COX15,
GOLGA1, KIAA1614, DCXR, TGFB2, FAM20C, CD226, TTC22, SHC1, PGBD2, HEATR5B, ANKRD33, RMP24, KHDC1, TMEM128, SHISA8, SERPINB6, DNAJC25, PDP1, FZD7, TSPAN5, SQSTM1, NDUFA2, ZNF362, BTBD17, ISG20L2,
DYNC1I2, ABCC5, DIAPH3, ANKRD17, MYNN, SEC11C, ARHGDIG, QTRT1, ZDHHC5, TMEM147, STAU2, MARCHF9, SMIM24, NMNAT2, LRP12, PLLP, STAT4, AHSP, ATP5IF1, TMEM221, HELZ2

Decreased expression (114):
SAMSN1, GLUD2, AHSG, TGM6, PIWIL3, ASCL2, C9orf57, TMEM150B, CHRFAM7A, GABRD, SAMD15, RSAD2, SOX30, ZC2HC1B, NANOS2, CFAP74, ERN2, SFTPD, GNAT2, DLX4, CYP26A1, MYO1A, CCDC17, CCR6, XKRX,
CEL, NANOS3, ZNF843, EGR2, NMBR, MB, TMPRSS4, MOG, C2CD4A, ARHGEF37, CCK, LYSMD2, HLA-G, HAPLN1, CALY, ERCC5, DSC2, HGS, CPNE4, DNAAF3, RBM44, ZNF497, SLC10A7, LEKR1, NECAB2,
TSC1, HMG20A, HPSE2, CFAP210, PLEKHG4, ZNF134, ROCK2, KCNQ1, SETDB1, ZNF517, MED23, AMN1, GALNT18, MYO1E, NKAIN3, SSU72, DLGAP1, ENTPD2, DNAJC3, MPHOSPH10, PLN, TFPI, NPIPA5, SERPINE3, DIP2B,
ZNF750, TRIM54, SLC9A9, PCDHB3, LRRC28, CD59, PDCD2L, PANX1, GPR171, RAB39A, HS3ST4, SMIM14, SETD7, PPP1R26, PARVG, C16orf54, POLR1E, TEC, CSRNP3, CA12, KIF1C, ANKRD12, PSME1, MTMR3, METTL5,
ZBED8L, SANBR, CGN, ZNF600, SERTAD2, SLC8A3, GOLPH3L, LRRC75B, TSLIG3C, ZC4H2, USP16, HUWE1, MICALL2, APMAP
